VEGFC
Homo sapiens, Harmonizome dataset LINCS L1000 CMAP CRISPR Knockout Consensus Signatures

vascular endothelial growth factor C. The protein encoded by this gene is a member of the platelet-derived growth factor/vascular endothelial growth factor (PDGF/VEGF) family. The encoded protein promotes angiogenesis and endothelial cell growth, and can also affect the permeability of blood vessels. The proprotein is further cleaved into a fully processed form that can bind and activate VEGFR-2 and VEGFR-3 receptors. [provided by RefSeq, Apr 2014] (NCBI Entrez Gene Database, 7424)

Link: https://ncbi.nlm.nih.gov/gene/7424
Set type: gene perturbation
Association: gene-gene associations by differential expression of gene A following perturbation of gene B
Measurement: gene expression by L1000 assay

Increased expression (249):
RPS4Y1, SYNGR3, TSPAN8, BTK, EIF1AY, LGALS13, JPT1, ACKR3, KDM5D, BST2, LGALS4, ATF3, F2RL1, SST, SERPINB1, GPX2, HSPA6, CASP2, CCL20, CD55, ASH2L, DEFB1, ISG15, AKR1B10, TFPI,
NSG1, PI3, CFH, L1CAM, HNRNPL, KLK8, CMAHP, S100A7, CTNNB1, KLK10, AURKB, SPINK5, CFI, ACVR1B, CEACAM5, SARS1, ATP10B, UGT2B17, PCK1, IGF2BP3, EIF4EBP1, RARRES2, RUVBL1, SINHCAF, CHAC1,
HACD3, MDFIC, EFNA1, UGT2B15, GLT8D2, EAPP, IFITM3, CHP1, CALCA, DHRS9, PXDN, ADH1C, LYPD1, CXCL2, MDK, SAMSN1, GCH1, DDX3Y, TNIP1, SLC7A11, PEX2, SYBU, SPTSSA, HPRT1, CRYZ,
SULT1A1, NCOA2, IFI27, EFEMP1, CASP7, CAB39, REEP5, ETS2, C4BPB, RAB20, CASP4, TSG101, FABP1, EMP2, GSTM3, LAPTM4B, CEMIP, BIK, UBE2B, PIEZO2, TPM4, DPYSL3, ARHGAP32, COMMD10, CEP57,
PCK2, FCGR2A, CIRBP, CYTIP, SLC12A2, TRIM16, PLS3, STMN2, CHEK2, CCDC68, CRIP1, PRPH, PDZD2, NEK3, NCK1, UBE2E3, DHCR24, ISG20, KLK11, SDC1, IFITM2, IFI6, KLK12, DNAJB1, FGL2,
MED28, ADH5, JUP, TM4SF1, HSD17B8, SPRR2B, C4BPA, AK2, TFDP1, NPY1R, CACNA2D2, LDLR, CASP1, PSAT1, PRDX4, SERPING1, SPRR1A, MRPL18, GCHFR, ITIH2, CASP10, TMEM176B, ZNF207, USP9Y, CRABP1,
CTH, CXCR4, ACAT2, DNMT3A, ACOT7, CAVIN2, TMBIM1, GAS2, DDIT4, CPE, MRPL22, MMD, PRDX6, RPS6KA3, SLC16A5, OASL, ZNF217, MEG3, YIPF5, HOXD1, LSM1, LY86, CHST15, TOR4A, FILIP1L,
IL15RA, GMDS, LRRC15, IFI30, DCXR, PSMA5, PSMD10, IFIT3, MS4A6A, RBBP4, CRCT1, OAS1, BTG3, PLPBP, ST6GAL1, AGR2, AHCYL2, PLA2G2A, GPA33, NREP, EIF5A, ME2, PTGER3, CCT5, IFITM1,
ICAM3, TFF3, ADORA2B, COL10A1, SERPINB6, CCRL2, BPIFA1, DAXX, PRMT5, TNFSF4, L1TD1, ABHD3, SULT1A2, SNCG, DYNLT1, CASP8, CTNND1, VAMP5, LPIN1, BATF3, IMPA2, TTC1, CDCA4, MYO1B, LSM5,
LST1, SIVA1, KLK13, SCNN1A, CLTB, HTR3A, BMAL2, DCPH1, SEMA3A, WFDC2, CRNN, TMPRSS4, EPHB2, HPD, CFHR2, NTAQ1, TMOD3, GGH, CYB5A, TXN, FCGR2B, PIGP, DDIT3, HSPA8

Decreased expression (249):
LTF, XIC, NFATC3, ZDHHC6, KRT7, MAP7, TACSTD2, APOD, PLIN2, KAZN, GNAS, SPOCK1, QPCT, CRISP3, GNA11, DKK1, KRT14, OLFM4, TBX3, NTRK2, SFRP1, PLPP3, GPM6B, ACSL1, MMP7,
GOLGA8A, MAF, SCGB2A2, PROM1, TFPI2, GJA1, CEACAM8, HBD, SORBS2, FLNA, TCF4, POLG2, ADCY2, SCGB1D2, TM9SF3, SMURF2, SERPINE2, CRYAB, IGFBP5, NEBL, CHI3L2, MAGED1, DEFA4, ACTN1, PTK2B,
EMX2, STK26, EFNB2, XYLT1, KCNJ16, MMP8, SIRPA, GPNMB, GALNT7, KRT17, GRIA2, KRT5, CYP1B1, AHSP, BASP1, CLGN, PCDH9, SCRG1, MID1, CHI3L1, CAMP, ENG, PRG2, ADD3, PILRB,
LEF1, KLHL21, AQP1, BPI, MICAL2, LAMB1, P4HB, SH3YL1, MXRA7, IGFBP4, SLC6A8, SNCA, SEMA3C, PPP3CA, CST7, SYNE1, CYP4F3, TGM2, S100A8, HOXC6, TPSAB1, GCLC, AZGP1, GOLGA8H, CAPN3,
TCN1, FAM107A, GFAP, COL4A5, GABRP, ALAS2, OFD1, FHL1, DLX5, GALC, DAB2, PRUNE2, MARCHF3, HMG20B, ZNF91, UPK1B, ERMP1, LOC283683, MAP3K5, HOXC10, OAT, TPP1, SLC26A2, JAG1, ESR1,
KLK2, RNASE2, ARID1A, ELF5, H2BC12, EDNRA, CTBP2, ZNF331, CADPS2, TTC3, PPFIA1, CPB1, DGKZ, PRTN3, PLCB1, PIK3R1, PIP, SETD6, PLXNB1, MS4A3, TMEM158, APMAP, CHGB, CTSD, ANPEP,
SOBP, COL6A2, C1orf115, FARP1, FAM53B, TNC, AZU1, PRKACB, ZBTB18, HMGCS2, CDC42EP3, SRPX, SLC35D1, GSDME, PIEZO1, MFAP3L, RRAGC, NME4, TARP, RRAGD, SLC7A5, SLC38A1, NKX3-1, NDRG2, PCOLCE2,
ZBTB38, EIF1AX, DYNC1LI2, MFSD12, CEP350, CKAP4, CDK14, SRGN, LRIG1, TPD52L1, SLC44A4, JADE1, CUX1, PTGDS, AKR1B1, PKD1P1, MT1M, G6PD, ITPKB, TRPS1, MMP9, PABPC4, ENPP4, PLA2G7, TJP2,
KMT5B, CCDC47, GLG1, AQP4, CD40, SCAF4, PLAAT1, FAM120A, MYLIP, CSAD, C9orf78, MACF1, PXN, TGFBR3, CUEDC1, AKAP1, AMMECR1, SPG7, LGALS3, CCN3, CXCL5, ABCA5, RNASE3, PRAME, LRP2,
DYNC1I1, NFASC, REXO2, RAP2A, WWOX, HMBOX1, ATP13A3, PERP, PITX3, KRT81, CDK19, CRYM, GATAD2A, ATF5, ENTREP1, MAMLD1, CDS1, TEX2, ZC3HAV1, ESF1, KLK3, CCDC86, PPM1H, EFHD2
